Gene set: GSE242049 1 V 0 GLUTATHIONE MOUSE
Species: Mus musculus
Database: Enrichr library RummaGEO DrugPerturbations 2025
Study: GSE242049
Set type: genes differentially expressed after treatment with a drug or compound
Resource: https://rummageo.com/

Up-regulated or higher (407):
Ildr2, Golim4, Sgsm3, Ahsg, Clic4, Cdk5, Fhl1, Ankle1, Msln, Ndc1, Stmn1, Slc29a1, Mki67, Il17rc, Mthfd1, Nek2, Cpox, Ano1, Cdc42ep5, Ehd2, Tmem62, Smc1a, Wwp1, Iyd, Mrap,
Nelfa, Fam110a, Acss2, Ncapg2, Bpnt1, KIF4A, Zeb2, Pcdhga12, Prodh, Ints4, Ccne1, Anxa1, Aars2, Aldob, Hspd1, Tspan4, ZNF324, APOBEC3H, Rnf19b, Eva1c, Rtel1, Rrp8, Ppp5c, Prpf31, Cenpe,
Cth, Kyat3, Sumo3, Heatr3, Plcl2, Npepl1, Cenpa, Hmgn1, Prdm4, Megf9, Fbln2, Gcfc2, Mlec, Pygb, S100a8, Umps, SGO2, Prc1, Dhx9, Ddx27, Iffo2, Exosc5, Sigmar1, Klc4, Uap1l1,
Alb, Phaf1, Triml1, Urad, Trib3, Arfgap1, Smpd1, Hspb8, Slc16a10, Troap, Bmal1, Hnrnpm, Maz, Ect2, Dlgap5, Rnh1, Dbf4, Arhgap11a, Anln, Ak2, Snta1, Mrps2, Dpy19l1, Ccna2, Dna2,
Set, Ercc2, Snip1, Ilk, Ube2c, Gnai1, Pdia5, Ubfd1, Trmt2a, Tpst1, Lrrc41, Pcsk9, Trim47, Txlna, Nup160, Lmnb2, Arpin, Shmt2, Tfpi, Kif20a, Zfp532, Egln2, Pbk, Slc1a5, Clcn4,
Serpine2, Aldh3a1, Slc7a5, Surf4, Cd109, Fkbp4, Mthfr, Mcm3, XNDC1N, Tnfrsf13c, Cyp20a1, Faap24, Tpx2, Mpzl2, Twf2, Rsu1, Asf1b, Lsg1, Metap1, Psmc2, Cenpb, Adm2, Lmna, Kpna4, Top3b,
Map1lc3a, Cdca3, Tap1, Plk1, Aen, Ccdc184, Uba2, Kif18b, Sec24d, Rrp15, Dnajc9, Dnajb11, Caprin1, Cdc42ep2, Nfatc2ip, Tsr2, Cebpg, Matn2, Msantd7, Ttf2, Gle1, Jmjd8, Dhdds, Vcan, Zfp422,
Hmga2, Bok, Letm1, Itih2, Pcyt1a, Gdpd2, Cdc20, Rcc1, Mlph, Gsto1, Wdhd1, Cep128, Ltv1, Dhx29, Gjb3, Itpripl2, Ubtf, Mcm4, Mcm5, Racgap1, Cavin3, Dhx32, Slc10a6, Abcg8, Mcm2,
Arsj, Jpt2, Tubb4b, Gpt, Slc1a4, Ndufab1, Kpna6, Ybx3, Aatf, Hnrnpu, Taok2, Mtx1, Tmem183a, Grwd1, Hdgf, Ctu1, Nubp1, Ccnf, Exosc1, Taldo1, Kif22, Klhl42, Ndor1, Utp25, Slc19a2,
Pla2r1, Hspb6, Abcb10, Tars3, Mecr, Fgd4, Eif2b5, Sardh, Exosc10, Akt1s1, Arl2bp, Selenoi, Ipo13, Mettl14, Gnl2, Pold1, Nsmaf, Abcg5, Arl14ep, Eeig2, Dnlz, Tmem35a, Comt, Cars1, Dnph1,
Prpf3, Asns, Lhfpl1, Ccar1, Ube2s, H6pd, Neurl3, Miga2, Alg1, Rusf1, Rbm10, Nuf2, Cnot9, Polr1g, Osbpl2, Sephs1, Adrm1, Rcc2, Chn2, Rad51, Sae1, Polr3e, Erich4, Emp2, Ube2j1,
Bub1b, Lynx1, Scara5, Tacc3, Nol9, Mcm10, Haus5, Ppa1, Timm50, Nde1, Psmd1, Pdia3, Atic, Myl9, Psmc4, Gabpb2, Hras, Cdyl, Gpsm2, Foxm1, Bop1, Hnrnpr, Zfp365, Dmac2, Plekhf1,
Creld2, Slc20a1, Pa2g4, Rpl18, Slc7a6, Fam53a, Abcf2, Iqgap3, Cdipt, Tsc22d3, Kif11, Itprid2, Pgap6, Cenpf, Akt2, Slc5a3, Thbd, Nucks1, Dnaja3, Smarcd3, Kat8, Ddx39a, Pcdh7, Gfm1, Cebpa,
Smc4, Pus7, Trim66, Sqle, Rexo2, Cldn6, Col16a1, Emp3, Lig1, Tomm40, Ier5, Nup62, Hnrnpf, Gspt1, Usp45, Tdrd7, Dusp7, Tmem102, Srpk1, Lsr, Hectd3, Ppm1f, Fzd6, Mpp1, Herpud1,
Aurka, Sgf29, Srf, Clba1, Ckap2l, Serpinf1, Rimkla, Dusp1, Usp33, Jade3, Coro2a, Crip2, Vav3, Nup107, Tedc1, Rnf168, Atf5, Samd5, Lrrc47, Pmp22, Rdh13, Tspyl5, Ccnb1, Srm, Orai2,
Atad2, Eprs1, Heatr1, Bccip, Melk, Osbpl5, Mtmr11, Rab38, Eif4g2, Parpbp, Ttpal, Arhgef16, Pop1, Ercc1, Kif2c, Akirin2, Foxo6, Tmem50b, Tlcd4, Srxn1, Trip13, Ercc6l, Psmd2, Psmb8, Dop1a,
Tmem39a, Mesd, Rai14, Klf4, Fanci, Ddx17, Gramd1b

Down-regulated or lower (1353):
Pid1, Pfdn1, Sec14l2, Calr3, Sar1b, Poll, Etv4, Lamc2, Akap7, Krabd3, P2rx4, Chn1, Lamp1, Gdi1, Lzts2, Chmp1b, Muc2, Slc16a3, Slc28a3, Epop, Oxld1, Arhgap12, Epdr1, Itga2, Mamdc2,
Rnf125, Plekha2, Dlc1, Ltc4s, Adamtsl4, Limd2, Serpine1, Actr2, Ralb, Ikbke, Adamts7, Lrp3, Chmp7, Drc3, Prkar2b, Rbks, Lcn2, Frmd6, Stx7, Map2k1, Jmjd6, Bcam, Asrgl1, Il1rn, Socs4,
Bbs4, Spp1, Vamp4, Pign, Il1rap, Septin4, Wwox, Mcam, D2hgdh, Atxn3, Zfta, Plin3, Casp3, Evl, Hap1, Golt1a, Zc3h6, Lgi2, C1galt1c1, Acsbg1, Arl5a, Cd38, Gprasp3, Shfl, St8sia4,
F8, Gpsm3, Ltf, Mcrip1, Dtna, Adgrl3, Pdk1, Plppr3, Cmtm6, Nes, Marcksl1, Il5ra, Ctsf, Akap4, Sgsm1, Onecut1, Igfals, Ubxn11, Zbtb1, Cbx7, Porcn, Zic3, Ppp2cb, Ddx52, Dbn1,
Fndc4, Nmrk1, Katnal2, Smtnl2, Spry4, Tmem38b, Pkdcc, Tmem71, Cdkl3, Plod2, Ankrd1, Napsa, Inhbb, Gnb5, Wfdc2, Higd2a, Fbxo27, Rcor2, Sox4, Ca2, Fam114a1, Oplah, Cdx2, Actr10, Megf11,
Slc31a2, Msi2, Tpst2, Msh5, Fbxl16, Stmp1, Rpl23, Rpl26, Homer3, Sirt7, Insl6, Siva1, Cox4i1, Ubash3b, Sema6d, Resp18, Rps27a, Sox5, Shoc2, Creb5, Mat1a, Slc2a1, Man1a, Col4a6, Socs6,
Zswim7, Faxdc2, Rab5c, Apoc2, Tafa5, Gpx3, Acox2, Chst8, Sipa1, Ndrg1, Drg1, Hoxb2, Tmem106c, Fank1, Sigirr, Tmub2, Slc10a2, Hgfac, Styxl1, Dip2c, Fzd5, Ak4, Pak3, Ca12, Qpct, Pten,
Rnf180, Pcmtd1, E2f5, Gnal, Aph1b, Ahr, Stc1, Apoa5, Coro1b, Cysltr1, Pfkp, Ube2b, Pdzk1ip1, Dact2, Rpgr, Ypel2, Polk, Spata24, Cbx1, CNTNAP5, Tnks2, Kcnip1, Narf, Ociad2, Plet1,
Klhdc8a, Nat14, Morn4, Tlcd2, Adamts15, Rpl39, Trim41, Slc12a2, Tkt, Vsig10, Tpbg, Axin2, Klhl13, Cacna1g, Lrrc8e, Vmp1, Gata2, Tnfrsf21, Fam162a, Prr16, Retreg1, Chic2, Rab33a, Thra, Atp5mk,
Fam8a1, Pbxip1, Pgap1, Dram1, Ndrg2, Armcx6, Pkd1l3, Riok3, Stc2, Slc16a6, Cfh, Fbxl3, Aftph, Rnf217, Hivep3, Chmp1a, Creld1, Plekhb2, Postn, Ubxn2a, Shpk, Ranbp6, Ndufv3, Cyba, Lhfpl4,
Ikbip, Prelid2, Btbd8, Afmid, Ptrh2, Errfi1, Naxe, Lcorl, Rtn3, Ugp2, Cacnb1, Vdac1, Tspan6, Itgb6, Stx8, Dcdc2a, Galnt7, Wdpcp, Arhgef26, Sort1, Nkain1, Zdhhc20, Odaph, Adra1d, Hexb,
Ivns1abp, Map2k6, Dcp2, Fam114a2, Ypel4, Bche, Fam193b, Hoxb3, Ier3, Smndc1, Gabarap, Col15a1, Dcn, Pex19, Itm2c, Ramp1, Ndufa7, Anxa10, Tmem132a, Upb1, Eya1, Rnf130, Eif3h, Zfp91, Unc13a,
Cbln3, Peli2, Il17rd, Igdcc4, Csrnp3, Igfbp7, Scn8a, Pold4, Hoxb13, Dlgap2, Zmym2, Smarca2, Slc4a7, Hps1, Ube2d2a, Nt5c3b, Serinc2, Asah1, Poglut1, Rorb, Gapdh, Fam78b, Pfdn2, Gcgr, Rab18,
Sgcb, Wt1, Pkm, Cndp2, Ch25h, Lyzl1, Mxd4, Cd36, Lrp11, Lrrc8c, Mrc2, Rprd1a, Plcd3, Tmed7, Mcoln1, Klf11, Jag2, Ppp3cc, Pla2g1b, Proc, Asah2, Jazf1, Timp1, Pyroxd2, Ctxn1,
Eda, Nxnl1, Ccdc181, Ecscr, Rab24, Mocos, Slc7a4, Abhd17b, Rnf157, Esrra, Tle6, Scamp5, Adipor2, Bphl, Inca1, Ano3, Zfp518a, Rps6kb1, Rtn4, Selenop, Eepd1, Pax2, Rarb, Stra6, Slc27a1,
Stoml1, Ankrd29, Adgrf3, Tspan7, Arhgap24, Gstt1, Nrn1, Enah, Bsg, Myo15a, Wdr45b, Dnah6, Lrrc9, Anapc13, Ostf1, Rnf2, Kif3a, Flt1, Ccrl2, Ccni, Suds3, Il13ra1, Mrpl24, Slc25a13, Fsip1,
Vhl, Tinag, Septin6, Krt7, Dcxr, Abcd4, Nmnat3, Pwwp2a, Igsf9b, Wnt7b, Gdf11, Fermt3, Sdhaf4, Hsdl2, Arrdc4, Erlec1, Tug1, Bnip3, Rims1, Mthfsd, Rundc3a, Eno2, Sdc1, Tinagl1, Rack1,
Zfyve27, Spmip4, Adam12, Spata13, Ppp1r1b, Psca, Tusc3, Kxd1, Dpcd, Rasgrp2, Plin2, Stxbp2, Rad51c, Aggf1, Cbr4, Nts, Krt36, Eif2d, Map1b, C1ql4, Usp11, Cfap20dc, Sycn, Hook1, Tbc1d12,
Kctd15, Tmem106b, Tnfrsf19, Dennd6a, Tcaf1, Zfp24, Thbs3, Camkmt, Wdr72, Zswim6, Ndfip2, Shroom4, Oxct1, Jak2, Trappc6a, Adap2, Rgl1, Acadvl, Cyrib, pc, Acyp1, Txndc5, Gtf2e2, Rps28, R3hcc1l,
Nek1, Zfp37, Popdc3, Olfm4, Lgmn, Fam149b, Arpc5, Atg10, Septin7, Barx2, Mr1, Muc5ac, Dusp22, Rpl9, KIAA1755, Bnip3l, Pmaip1, Parvb, Scara3, Rchy1, Cox7a1, Malrd1, Tmem14a, Cln8, Lgals3bp,
Fmnl2, Cep112, Dnah2, Cirbp, Hif1a, Mogat2, Gcnt2, Mknk2, Slc38a10, Slc25a30, Gbe1, Rell1, Glod5, Pard6g, Cnot6, Zfp281, Dnaaf11, Skp1, Wdr33, Dbnl, Fam20a, Gstk1, Rgs16, Dock10, Sdr39u1,
Myh7b, Cxcl17, Ppp3r1, Specc1, Ca9, Mrpl38, Lancl3, Mark3, Kcnt2, Araf, Add3, Sgce, Tmem37, Tanc2, Sdcbp2, Smurf2, Smim3, Fscn1, Acap1, Plgrkt, Igsf3, Mettl27, Gdi2, Dsc2, Ivl,
Fam171a1, Qng1, Ccn2, Ccng2, Pfn2, Lin28b, Hdhd2, Ndufb1, Rala, Podxl, Parp16, Mpp2, Xrcc4, Gabra3, Rnf122, Foxo4, Sucnr1, Nrp1, Plekhh2, Hoga1, Edn1, Prr5, Vat1l, Appl2, Cnot7,
Hebp2, Zic2, Map3k11, Prxl2a, Crip2, Cox6a1, Mturn, Slc30a1, Cmtm8, Gsn, Stk39, Acads, Arl3, Tesc, Ntn1, Slc12a3, Hexim2, Crebl2, Dlx4, Ccdc194, Nlrp10, Nkain4, Slc3a1, Tnfaip8, Nlrc4,
Clmn, Clcn3, Gpc4, Praf2, Tmem221, Hoxb5, Hycc2, Rab20, Adgrl2, Pcolce, Pou2af3, Tbca, Arhgap18, Tnfsf13, Cxxc5, Cops6, Slc16a2, Ccz1, Ermp1, Paqr5, Glrx, Pygm, Marchf7, Naga, Gls2,
Reln, Eci2, Aktip, Zfand5, Rpl5, Clstn3, Iqgap2, Scnn1a, Sox6, Pla1a, Ssc4d, P4hb, Chac2, Ormdl3, Cdc42ep3, Lgals4, Ckap4, Flrt3, Tlk2, Ephx4, Btf3, Cdc42ep4, Sdccag8, Faf2, Vill,
Slc25a11, Ldhd, Fzd8, Prps2, Grin1, Creb3l1, Macrod1, Adamts9, Rnf146, Tfr2, Eif4b, Cnn1, Nr5a2, Cfap97, St6galnac2, Rnasel, Cp, Tcf24, Tax1bp3, Nfe2, Egln3, Igsf8, Wtip, Acot13, Scrn1,
Hsp90aa1, Zcchc18, Atp6v1d, Dtnbp1, Atl1, Ggh, Mxi1, Lrp2bp, Tmem134, Mgarp, Rnf150, Ccdc149, Gcnt1, Stab1, Dnaaf4, Otx1, Irf6, Hmgcs2, Star, Prkar1a, Scamp1, Rybp, Actn1, Cfap69, Adss1,
Pafah1b1, Tcn2, Bcl2l2, Inhba, Ap3s1, Tamalin, Fam241b, Usp3, Dab2, Acsl4, Rom1, Rrp7a, Mpg, Dis3l2, Pgk1, Id2, Prss23, Fkbp1b, Mapk12, Hdac11, Utp3, Exoc6, Elavl2, Dglucy, Erich5,
Ca8, Ccl28, Sting1, Lrfn5, Aldoc, Ptgfr, Pgf, Csmd1, Cfap300, Epn2, Cd40, Ptgds, Hilpda, Tbc1d30, Celsr2, Tmsb10, Bacc1, Hyal1, Ldb1, Cntnap1, Dars1, Ikzf2, Brinp3, Xiap, Snapc1, Kifc3,
Dio3, Arl2, Sgtb, Klhl8, Gpr4, Smox, Stard3, Hnmt, Cox7a2, Samd14, Nuak1, Socs2, Cacna2d1, Hacl1, Gm2a, Rragd, Tceal5, Sav1, Mgat3, Dipk2a, Nr2f1, Yjefn3, Sgk3, Znrf1, Igf1,
Fzd1, Lrrc61, Vopp1, Il1r1, Fam220a, Alpl, Slc27a6, Nudt13, Golm2, Idh1, Tpd52l1, Or51b4, Gpm6b, Ndufa6, Golm1, Stxbp6, Ier2, Prkra, Dennd2d, Robo2, Mpc1, Coa3, Sugt1, Ano2, Laptm4a,
Trpa1, Capn5, Rhoj, Kif12, Ceacam16, Ccl2, Igsf1, Psma1, Sox13, Shank2, Synpo, Atp2c2, Mfsd12, Cd276, Dlg4, Nkain2, Trpm2, Syde2, Ptprm, Peli1, Ncald, Fbxo36, Tgfbr3, Rad51b, Las1l,
Kif17, Depp1, Hp, Dhdh, Bank1, Olfml2b, Shroom3, Khdrbs3, Sugct, Six1, Aldh3b1, Grb2, Cmc1, Cntd1, Clybl, Pcp4l1, Hscb, Otud5, Tnfrsf9, Fbxl5, Chrna5, Steap1, Angptl4, Itln1, Zfp583,
Chi3l1, Rpl7, Tbc1d10c, Lrrc32, Syk, Myh15, Dhx40, Tmx1, Spag7, Cers1, Cysrt1, Retreg3, Rnf152, Cyb561a3, Ccdc88b, Fuca1, Sgpp2, Rhob, Hmox1, Lrig3, Lamp2, Plac8, Hsf2bp, Fbxl20, Ccnjl,
Llgl2, Epm2a, Cd300lb, Galnt10, Pglyrp1, Ogdhl, Coasy, Suz12, Tmem171, Plscr2, Cyp46a1, Tmem98, Cct4, Rab11a, Iba57, Colgalt2, Brsk1, Il34, Ndufs4, Pah, Fstl1, Pgam1, Csf3, Ctsc, Xylt2,
Fbxo47, Zfp512, Prdm11, Stau2, Rab11fip5, Adam11, Itgb1, Rbbp8, Npc2, Hnrnpa1, Ccdc159, Clstn1, Arf1, Adgrg1, Aga, Zcwpw1, B3gat3, Exoc3l4, Nrep, Hprt1, Ugdh, Mapk8ip1, Lpar2, Scel, Zbtb46,
Scn2a, Cuedc2, Xkr6, Sdha, Aldh5a1, Maob, METTL2A, Efnb2, Dhrs3, Cct6b, Pla2g12a, Ccdc102a, Rpl19, Nkiras2, Mtcl3, Tmeff2, Bst2, Vps37a, Spns3, Tbc1d9, Armcx3, Castor1, Zfp608, Calcrl, Cacnb2,
Suco, Fabp7, Snx21, Maf, Ebf4, Lrrk2, Acot6, Ndel1, Unc119, Sppl2a, Lmbrd1, Klc3, Ankrd28, Dtx3, Cant1, Kcne3, Rpl17, Tead2, Itga4, Mpdu1, Dusp9, Hunk, Zfp354c, Tm9sf3, Tmigd1,
Reg4, Kank3, Gkap1, Adap1, Insig2, Marveld2, Col7a1, Jak3, Map2, Osmr, Cacng7, Nat9, Pamr1, Cpe, Mfsd11, Mpst, Rps14, Commd6, Anks6, ZNF23, Spry2, Klc2, Sema3b, Cutc, Rpl23a,
Plxnb3, Spa17, Txnip, Glod4, Nags, Mkrn2os, Tec, Sdhaf3, Aurkaip1, Robo1, Ltb, Rdm1, Cd320, Ktn1, Naxd, Fgf11, Rrad, Cryz, Bex2, P3h4, Tiam2, Pik3cd, Ttc32, Atp6ap2, Igsf23,
Isoc1, Hoxb7, Senp3, Tmco6, Churc1, Miga1, Fhit, Ddah2, Rab1a, Kcnab1, Smtn, Slc25a28, Cdh12, Mmp11, Fuz, Pdzrn3, Ten1, Kcnj16, Atp6v1c1, Tspan2, Gpcpd1, Atp5mj, Ppic, Orm1, Hspb1,
Ero1a, Crisp1, Tmem218, Ptprz1, Pdlim2, Ctsb, Mok, Cfi, Gpr137, Upp1, Dhh, Bbs10, Iah1, Sgms1, Sh3kbp1, Snph, Ccdc122, Plaat3, Mphosph6, Rem2, Usp29, Dusp5, Syngr1, Chrdl1, Sfxn3,
Mb21d2, Nampt, Serpina9, C8g, Ccdc80, Mrnip, Fermt2, Pts, Pgm1, H2az2, Dsel, Zbtb38, Oaz3, Cd68, Fuca2, Parp8, Pdgfd, Ptgr2, Pros1, Abcc3, Brdt, Ptprn, Fth1, Ndufb8, Tmem267,
Pfkl, Adgrg6, Cpq, Mctp1, Tspan14, Kctd2, Pde4c, Sh2b2, Cfap47, Il18rap, Lrmda, Commd10, Ccdc112, Fjx1, Dusp16, Ubtd1, Hhex, Zbtb4, Mettl23, Lamb3, Clu, Neurl1a, Hoxb4, Prdx5, Rnd2,
Krt20, Sil1, Asl, Spred1, Spns2, Akt3, Vangl2, Ppa2, Nlgn2, Hhipl1, Sall3, Fn3k, Sema3c, Tmem9, Vldlr, Lgalsl, Clcf1, Gnpda2, Nt5dc2, Lat2, Nagk, Gpr137c, Trps1, Enpp5, Galns,
Cd200, Cacna1e, C1qtnf6, Lifr, Fgfr4, Ppp2ca, Sema3e, Cntf, Rab6b, Catsperd, H6pd, Dse, Eva1b, Myo16, Dock8, Hoxb6, H1f2, Cdh17, Pcgf5, Mthfd2l, Tm9sf2, Rabep1, Cited4, Aif1l, Prr29,
Fau, Fn1, Pou6f1, Mettl24, Pls1, Cnp, Ddo, Pafah1b3, Acad10, Galk1, Dnaja4, Echdc2, Etfa, Hsbp1, Tmprss2, Pard3b, Xpnpep1, Trpc1, Amdhd1, Ip6k2, F2rl1, Dnajc7, Il2rg, C1qtnf1, Gja1,
Eno3, Rapgef5, Tmem230, Tcf7l1, Pebp1, Mlycd, Gprc5c, Zdhhc15, Cdkl1, Samd10, Tnnt2, Tasor, Cpb2, Hif1an, Ccdc33, Lpar4, Btd, Rnf170, Tmem252, Rbms3, Gnai2, Chic1, ISOC2, Caps2, Pgap4,
Ppara, Corin, Ap5m1, Eaf1, Rpl38, Nim1k, Yaf2, Evc2, Trim7, Slc39a10, Pak1ip1, Trim13, Arg2, KIAA0408, Cfap96, Mrpl45, Arl5c, Aspa, Rida, Aipl1, Dcaf8, Cpne8, Catip, Arhgap36, Habp2,
Ccdc88c, Tvp23b, Garin1b, Kpna3, Pik3ap1, Eef1b2, SIAH1, Sox11, Slc39a4, Foxa3, Snx6, Ankrd10, Pag1, Dync2h1, Naglu, Slc1a2, Dhrs7b, Pigp, Slc16a12, Sftpd, Tmed4, Tmem11, Smoc1, Mrc1, Prex2,
Hcfc1r1, Apoe, Vtcn1, Pdcd6, Guk1, Timm17b, P4ha2, Ppp1ca, Cacna1h, Ghrl, Lyplal1, Syt12, Akap12, Camkk1, Pea15a, Ecm1, Nr5a1, Mmp7, Dlgap1, Ism1, Ankrd40, Stom, Dgat2l6, Crem, Syce2,
Basp1, Acmsd, Rps24, Cftr, Kcnj2, Grik5, Nubpl, Ggt6, Rpl22l1, Ttc12, Myo5b, Nudt14, Slc4a4, Fscn3, Ube2g1, Heca, Wsb1, Atox1, Cdc50a, Ggnbp2, Rpl30, Fnip1, Slc35b3, Trpt1, Fggy,
Mthfs, Serinc3, Slc22a5, Bmp4, Col4a5, Gnao1, Igfbp3, Tspan33, Hcar2, Kansl1l, Steap4, Abca9, Cog4, Mex3c, Exd2, Gda, Tomm20, Chd7, Tnc, Ptpdc1, Dync2li1, Dgke, Pabpc1l, Cul9, Ccdc71,
Eif5a2
